STXBP1
Homo sapiens, CM4AI KOLF21J CRISPRi Gene Perturbation Atlas, Harmonizome

Up-regulated genes (246):
TOP3A, C11orf91, DNAAF19, OR2AG1, LPA, GLCCI1, OR52E5, IL12A, FAM240A, PADI4, KHNYN, LRRC63, CD52, STK4, DSPP, ROM1, DDX18, CUEDC2, WDR93, FOXI2, CXorf58, ARR3, PLAG1, QNG1, PROZ,
MNX1, RERGL, PCDHGB4, PNPLA1, TTC22, SH3TC2, C1QTNF9B, FIGNL2, SLC36A2, UGT2B4, SLC10A4, LEP, GOLGA6C, HES2, SPDYC, GCM1, ZNF593OS, NXNL1, NTMT2, LY6G6C, APOL6, SLC46A3, LAMB4, KPNA3, TMEM132E,
HCAR1, CLEC7A, CNTFR, PAG1, SYT5, LMOD3, OIP5, ZNF793, POPDC1, SIGLEC1, TSPAN1, HSD3B7, FAM43B, TTBK1, SDSL, CARD9, CNR2, SCRG1, MUCL3, TGM4, OR52K1, ACTL6B, HELB, HAMP, SMLR1,
MMP12, IGFBP5, MEIOSIN, MAP3K19, OPA1, SLC16A8, STK17B, COL17A1, GOLGA8O, CYP3A43, DNAH2, TUSC2, WT1, EIF4E1B, MAGED4, PGM5, ABCA9, C10orf67, GPR50, SYCE3, COX7A1, BMPR1A, NLRP9, HBM, NT5DC4,
MIS18BP1, DERL2, CEACAM20, LOC112694756, AWAT2, ADAM8, LY96, CPA2, DNAH10, CARD6, CTCF, POSTN, EGR3, IL6, COL4A3, SMIM45, CTCFL, GPT, CCL27, SP6, PICALM, USH1G, ABHD1, HEPN1, NAA11,
CTF1, ALDH8A1, CHRNG, ZNF273, SIM2, HLF, TAS2R19, ANLN, GLRA3, CXCR2, CCDC178, NANOS3, FMO3, CLEC4G, PTX3, TMEM217, ANGPTL7, FMOD, FAM110D, TUBB8B, STMN4, UBIAD1, SLC35G5, SMIM31, MYL5,
NUTM2D, SPDYE6, GNLY, NPR1, OR52P1, PDE8B, KCNK7, SHISA8, TREM1, PKIB, ARRDC4, ETFDH, SCN3B, FOXR1, ITGBL1, PIN4, CYP3A4, FRMD7, MIOX, WDR87, OR13G1, SPINK14, OR10R2, F5, FAM91A1,
OR56B2, CCDC87, RLBP1, PSD4, C22orf31, PPP1R27, ABCB11, OR1D2, PRPH2, ZNF296, ZNF596, UGT1A8, ASB12, DEPP1, SLC25A45, CRYBB2, SQOR, GBA2, GSTT4, BCAP29, TP53AIP1, PSD2, C14orf93, TNMD, ENPP3,
PF4V1, REELD1, HUS1B, IL9R, CD80, PHLDA3, TMPRSS15, CEP295NL, ANGPTL8, ALOX15B, GZMM, MIPEP, CELF3, SLC13A2, ZAR1L, CDH17, ZACN, ISM2, ANPEP, HNRNPA3, PCDHB12, IL10RA, DRC12, LDLR, OSR1,
SLC10A6, C7, INSL6, FRMPD4, RBP4, GNA13, CARD14, CRAT, GSTM2, BRICD5, TRIM7, HGD, CLEC17A, VN1R1, NOD2, SNX18, ZNF705D, KIAA1755, FAM153A, LOC122526780, GPR149
